Gene list: (S)-Crizotinib_A-427
Species: Homo sapiens
Database: Harmonizome dataset Tahoe Therapeutics Tahoe 100M Perturbation Atlas
Description: (S)-Crizotinib perturbation in A-427 cell line (Tahoe Therapeutics)
Set type: drug perturbation
Association: gene-drug perturbation associations by differential expression of gene following drug perturbation
Measurement: gene expression by RNA-seq

Increased expression (100):
HSP90AA1, HSP90AB1, NLGN1, ROBO2, SCD, VIM, SERPINB2, PDE4D, ANXA1, HSPD1, DST, PCDH7, HSP90B1, YAP1, MMP12, NPM1, SEMA3A, HMGA2, LDHA, ITGB1, ASPH, ANKRD12, IMMP2L, LRRTM4, ERO1A,
NAP1L1, TBC1D5, HNRNPU, PTGES3, ERRFI1, HNRNPA2B1, DCBLD2, ERC1, EHBP1, ALDH1A1, RRM2, TPI1, ENO1, ERBB4, NHSL1, TAS2R14, GAPDH, PITPNC1, BIRC6, MACF1, NEBL, CCSER1, PCBP2, PTMA, HSPA9,
SMYD3, KCNQ5, AGAP1, SPATS2, TFPI, IPO7, AKAP12, EXOC4, MED13L, CLDN1, PGK1, PCDH9, AHNAK, XPO1, TRIO, YWHAZ, TOP2A, TENM3, ARID1B, CANX, MTAP, TXNRD1, ADIPOR2, WWOX, RABGAP1L,
LPP, CUBN, DYNC1H1, CALR, CENPF, KDM3A, CLTC, HNRNPH1, FXR1, ZNF292, EPHA6, RASAL2, TPM3, PRKDC, MKI67, ARB2A, SPTBN1, PTK2, LRPPRC, SMC4, DIP2B, LMO7, DSPP, FNDC3B, GJA1

Decreased expression (100):
AREG, TMSB10, PHLDA1, TEAD1, SLC38A2, NCEH1, PFN1, RPL35A, TSC22D2, CCNL1, SMURF2, EGR1, ATP5F1B, DHX29, RPS2, FTL, RPL9, WASF2, RSPRY1, RBMS2, RPL11, SLC7A11, RIMKLB, YBX1, ANKUB1,
MON2, CHD1, RPL37A, PTMS, RPS29, ATN1, RPL17-C18orf32, PCM1, DDIT3, ZSWIM6, RB1CC1, EEF1G, UGP2, PI4KB, RPL34, NCOR2, CALD1, WWC2, MBD6, ARL13B, SNRPN, NSUN6, TIMM23B, BTBD10, SEC22A,
RPL28, CSAD, RPS16, SLC7A5, TOB2, SLC38A9, RICTOR, ZNF670, CCDC171, SDHA, UGCG, PPM1D, PRKN, ACYP2, RPLP2, MEAF6, PPP3CB, AFTPH, FNBP4, PTEN, PPDPF, KCTD9, SCARB1, ADAM17, ALS2,
TAF1D, FBXO9, MRPS21, RPS19, LENG8, KMT2D, ARL5B, DUSP6, PPFIBP1, AKAP9, DDAH1, UBA1, COX8A, ZNF26, WDR20, SGMS2, STRN3, VAMP2, PFDN5, CHCHD2, WIPF2, DHFR, TGOLN2, TOMM7, CCDC126
